Gene list: SLC10A1
Species: Homo sapiens
Database: Harmonizome dataset LINCS L1000 CMAP CRISPR Knockout Consensus Signatures
Description: solute carrier family 10 (sodium/bile acid cotransporter), member 1. The protein encoded by this gene belongs to the sodium/bile acid cotransporter family, which are integral membrane glycoproteins that participate in the enterohepatic circulation of bile acids. Two homologous transporters are involved in the reabsorption of bile acids; the ileal sodium/bile acid cotransporter with an apical cell localization that absorbs bile acids from the intestinal lumen, bile duct and kidney, and the liver-specific sodium/bile acid cotransporter, represented by this protein, that is found in the basolateral membranes of hepatocytes. Bile acids are the catabolic product of cholesterol metabolism, hence this protein is important for cholesterol homeostasis. [provided by RefSeq, Oct 2011] (NCBI Entrez Gene Database, 6554)
Link: https://ncbi.nlm.nih.gov/gene/6554
Set type: gene perturbation
Association: gene-gene associations by differential expression of gene A following perturbation of gene B
Measurement: gene expression by L1000 assay

Increased expression (249):
SDC2, MYBPC1, GEM, SYNM, TNC, EMP1, TPBG, SLC16A1, TTN, SNX7, SELENOP, HNMT, NIBAN1, TIMP3, PCLAF, SERPINB8, SOX9, KRT13, ACTC1, FSTL1, ZEB1, HACD3, POSTN, GOLM1, PHACTR2,
FRS2, TMEM45A, RND3, SPRR3, ABHD3, CAPN6, PLOD2, MAN2A1, CDO1, SUB1, SLC1A3, LRIG1, SLC38A1, HSD17B6, FABP4, S100A2, CD163, NNT, NCK1, CPD, SERPING1, TSPO, KIF14, SLN, F13A1,
DDR2, SPRY2, HPGD, SLIT2, PPP1R3C, GABRP, RDX, MS4A4A, SOX11, GPRC5A, HSPB8, SPRY1, KLHL41, MYL1, SORBS1, NEDD4, GLUL, CFD, TBC1D9, TMED5, SRSF1, PDGFC, CSRP2, GSTA4, EIF4G1,
NOTCH2, MET, PPP2R5E, BAG2, ELP1, C1QB, MFAP4, TRIO, ANXA5, IL32, GATM, IL6ST, ADAM9, MERTK, CFI, FNDC3B, RBPMS, PBX1, PKIA, HECA, CKM, PRRX1, ARHGEF12, SERPINB4, ELL2,
IFNGR1, DES, COL6A1, CAV1, SERPINB3, SMC1A, PPL, SLCO4A1, C4BPA, STC2, QKI, IDE, ADGRL2, PLPP3, NPTN, SCARB2, SETBP1, ASPN, ANKRD10, C1QA, CHRDL1, ADH5, TMEM158, TNNC2, CDC42EP4,
HAT1, DST, CSRP3, ANK2, APOD, ROBO1, RIDA, COL3A1, EXOC5, KIF5B, RTN2, TMSB15A, STC1, AP1S2, MOB4, XIC, CELF2, BCHE, FAM3C, MLLT11, TGM2, BIN1, COL15A1, PAGE4, SPINK5,
JMJD1C, PIAS1, ATP6V1C1, SATB2, MPDZ, HSPA4L, THBS4, VEGFD, CBX1, ADH1B, ABCA1, LY6D, REV3L, OSMR, PMP22, SLC39A6, NIPBL, CLU, GBA1LP, MNAT1, MED13, MRPS30, ANKRD17, CIDEC, DPYD,
VSIG4, CHD7, SPARCL1, CHRNA1, GLRX, TENM3, RAB23, FBLN1, MAPK6, SASH1, SEPTIN10, MPPED2, CREB1, ATP1A2, FHL1, CXCL6, RAPGEF2, CNN3, TCF12, NES, ABAT, GSN, HSPB6, ARID4B, ARPP19,
CYP2C9, SENP6, RYR1, CASQ2, SPRR2B, MAFB, NID1, EFEMP1, KTN1, DCPH1, TNNI1, REV1, TYMP, SEMA3C, CDC50A, CHD9, KIAA0232, ATP2A2, KANK2, DMD, EMC2, MCM6, PFKFB3, CDK14, ATAD2,
GBP2, CHI3L1, DNMBP, TASOR2, SLC19A2, FDX1, WWTR1, DLG1, TMPRSS11E, PRKCB, COL4A1, SKP2, TYMS, CEP55, TFPI, KIF20A, GABRE, RTN4, C1S, PLIN1, MCTP1, STOM, BAG3, NCAPD3

Decreased expression (249):
SPINT2, EPCAM, NVL, CDH1, MAL, ETFB, THBS1, QPCT, PROM1, BAMBI, NPIPB3, COLEC11, SNAP25, SNCA, DMTF1, POLR2I, SERPINB6, DNAJC12, KRT7, SCNN1A, SNHG32, TADA2A, CHGB, EIF5A, NQO1,
ERP29, PLK1, RBM3, GALNT6, PRUNE2, ERAP2, PTGER2, CYBA, AKR7A2, LCN2, MAP7, AP1M2, CRISP3, DMAC2L, SLC3A1, SORL1, RAP1GAP2, UBE2S, TFPI2, STOML2, PLLP, SCGB2A1, FTH1, SGCG, GFUS,
CIRBP, KAZN, SMARCD2, RNF125, INHBA, ZNF544, H1-2, AEBP1, GALC, GTF3A, JUP, FXYD2, ASRGL1, PDLIM2, ADD3, LY75, RSL1D1, NDUFB7, KLK8, GMDS, SCAND1, GUCY2C, RPS4Y1, IFI6, ATF4,
ODC1, AP2S1, GSTP1, RAB25, BGN, GTF2H3, RRS1, SCGB1D2, PCSK1, PYCARD, SLC44A4, RFNG, IL6R, COG7, KLF6, AQP3, CCDC85B, PSAP, HSD17B10, TSPAN8, POLR1D, SDC1, ADGRG6, SST, CHN2,
HTRA1, ABCG2, CLEC11A, SLC39A8, TALDO1, SELENOW, UROS, PIP5K1B, DDIT4, DNTT, H1-10, PCSK1N, PSMD9, CAMK2N1, SCG5, ARID4A, SKIC8, CLDN7, UTP14A, VAMP8, NEBL, CDC20, NPR3, EEF1A2, PGLS,
REXO5, MUC2, LEFTY1, BUD23, ESRP1, E2F2, LYL1, ATP5MC2, EIF3I, PRMT1, ALDH5A1, IGLL1, VNN1, EHF, PIM1, MRPS16, RNF167, ZNF83, WFDC1, LCMT1, GALNT14, EIF3K, NSUN5, WT1, SURF1,
AHCY, DNAJC6, SND1, EIF4EBP1, FXN, KLK6, BAG1, PPP2R3C, PSME1, SLC47A1, DDX39A, PRG2, DEGS1, CASP2, EDN1, GAS6, TRMT2B, KRT8, PRKCZ, PQBP1, GNG4, MRPS10, TMEM160, COL10A1, GUK1,
OGDHL, PAFAH1B3, FST, SLC6A8, KLK11, ANO10, HSD11B2, PCYT2, IER3, IGFBP2, PPFIBP2, INAVA, DEFB1, KCNJ16, PAEP, MCUR1, CNPY3, PSMB9, HAL, POMZP3, MGMT, NQO2, CD1E, FOSB, SV2A,
COPS6, ZNF721, ASCL1, EEF1B2, ARPC1B, PCK1, RUVBL1, SLC39A4, MUC16, SDC4, KRT20, MEN1, CUTA, GRWD1, COXFA4L2, SIRT5, MAST4, TMEM14B, NUTF2, PDCD4, ERCC1, CD7, TPCN1, AKR7A3, SIVA1,
G6PD, PEG10, PPP1CA, RFK, EIF3F, CHGA, CHMP2A, SOX10, PRR13, GSTO1, SLC25A6, LAMP5, INSM1, NLRP2, MOBP, LMCD1, ICAM2, ZMYND8, TOR3A, GYPC, SLC1A5, EIF3G, NARF, LXN
